CPC014 PC3 24H-s1252-10.0
Homo sapiens, Enrichr library LINCS L1000 Chem Pert

Set type: genes differentially expressed after treatment with a drug or compound
Resource: https://clue.io/

Up-regulated or higher (33):
TRIM2, SPICE1, NRF1, CPNE6, HLF, NOS3, OAT, HLTF, IQSEC3, DPT, RRN3, CCND2, CTAGE11P, DNAJB2, CCHCR1, APMAP, ZSWIM1, KDM4A, RNF34, KAZALD1, ESR1, HEBP1, BMP3, KCND3, HLA-DRA,
ZWINT, AKT1, AASS, STX1A, ENPP1, CDKN2D, CTBP2, ZWILCH

Down-regulated or lower (13):
- FN1 (fibronectin 1)
- ABCB6 (ATP binding cassette subfamily B member 6 (LAN blood group))
- CFLAR (CASP8 and FADD like apoptosis regulator)
- TP53BP2 (tumor protein p53 binding protein 2)
- PSMB10 (proteasome 20S subunit beta 10)
- CASP6 (caspase 6)
- CTAG2 (cancer/testis antigen 2)
- ELF4 (E74 like ETS transcription factor 4)
- ATP2B2 (ATPase plasma membrane Ca2+ transporting 2)
- EFNA4 (ephrin A4)
- CALM3 (calmodulin 3)
- MAP4K4 (mitogen-activated protein kinase kinase kinase kinase 4)
- CHRNA2 (cholinergic receptor nicotinic alpha 2 subunit)
